Gene set: CPC003 PC3 6H-wortmannin-10.0
Species: Homo sapiens
Database: Enrichr library LINCS L1000 Chem Pert
Set type: genes differentially expressed after treatment with a drug or compound
Resource: https://clue.io/

Up-regulated or higher (154):
COL10A1, CLEC4A, PKP3, CLDN7, FMO2, B9D2, OXA1L, MAP2K5, ATXN2L, ARFGEF1, ADCYAP1, DMTN, AAK1, DDX52, CRYZ, EIF4B, ATXN7L1, ITGB3, DHRS12, SMARCA4, CCNA2, CCDC92, CASC3, FAM53C, PTK2B,
DRD1, DNMT3L, CGREF1, ERLIN1, C10orf95, DLEC1, CDC42EP1, OXSM, DTWD1, RFNG, BCL2L10, PNLIPRP2, CENPI, PPARG, ATP1A1, GTF2H3, S100A13, GBX2, ANP32A, NR2F6, CASP6, AMDHD2, PUF60, NFATC3, RTCB,
CD33, AKT3, CTSB, CHRNG, DICER1, CARMIL1, DPP3, CFH, VAV3, ASIC2, AURKA, C5, ACTB, CEP76, MISP, ARHGEF16, DBH, DNAH3, EPHA3, ATP2C1, PMPCA, AQP8, PSMD9, H2BC8, NVL,
HSD17B11, NOSIP, ZWINT, GNAI3, ATF1, C2orf68, FOXRED2, ATP5F1D, CRADD, CDC14A, CDC25B, STX1A, DLGAP4, CEP72, GATA2, FBXL6, ALG12, CAV2, ARHGEF15, MCM3, AFF1, CCDC106, ASCL3, WSB1, NOS3,
CTBP1, CEP97, CRY2, ESD, COL1A1, DNTTIP2, APOE, UGDH, CRTC3, BCAP29, ATF2, COMMD4, DUSP22, CA4, GRIK1, EHD1, TMEM97, NNT, AP2S1, AKR1C2, ELAVL1, PROS1, HDAC6, ADM, DPM2,
SMC1A, GREM2, FFAR2, HCFC2, UBE2C, GCAT, FUBP1, ANKMY1, PHKB, EMC7, TP53, CRIM1, CCDC6, CLN8, ST3GAL6, TRIM13, CRAT, ENTREP3, CAPN10, BABAM2, CA14, BHLHE40, APEH, RARB, CCL25,
VWA7, APOBR, ESR1, SPACA9

Down-regulated or lower (60):
ABHD2, ANKLE2, APBA2, ARF1, ATOSB, B4GALT7, BAD, BCKDHB, BTN3A1, C14orf93, CCL18, CCNP, CENPC, CHRNA5, CNIH1, COBLL1, COPB2, COPS7B, COPS8, COX7C, CYLC1, CYP21A2, DAXX, DEGS1, DPP6,
ECPAS, EML3, ERBIN, FGF2, FIRRM, GABRQ, GATA3, HAUS7, HLA-DMA, HROB, HUNK, HUS1, IGFBP2, IGFBP6, ITGA2, KIAA0319L, KIF17, LHFPL6, LINC01565, LMX1B, MPP3, MYO1F, NRAS, NUP133, OXCT1,
PDIA6, PLPP1, PLS3, POU3F2, PURA, RXYLT1, SHTN1, STAT5B, TNIP1, ZNF468
